CPC004 HCC515 24H-evista-10.0
Homo sapiens, Enrichr library LINCS L1000 Chem Pert

Set type: genes differentially expressed after treatment with a drug or compound
Resource: https://clue.io/

Up-regulated or higher (54):
AIRIM, APMAP, BCL7C, BRD3OS, CAPN10, CCDC30, CCND2, CCR9, CDC14B, CPSF4, DECR2, DUSP3, DYSF, ENPP1, EZH2, FBXO11, GNAI3, GNRHR, HNRNPH2, IGF2R, IGFALS, IGHM, INHBA, INTS9, IPO7,
KLHL35, KNL1, LOC644450, LRPAP1, LSM14A, MAN2B1, MAPK1IP1L, MYCBP2, NCR1, NPR2, NSDHL, ORC1, PGAM1, PNP, PRKCH, PRPF18, RBPMS, RNPS1, SNX11, SOS2, TAF1A, TCTN1, TXNRD1, VIPAS39, WFDC8,
YME1L1, ZSCAN5A, ZWILCH, ZWINT

Down-regulated or lower (44):
ANK1, ANKRD12, AP3S2, ARHGAP35, ARL2BP, ATP2B1, BEX4, CACNB1, CASKIN2, CASP10, CBLB, CCDC33, CD24, CD81, CLN3, COCH, CORO1A, CRB1, CREBBP, CYP17A1, CYP2A6, CYP2D6, CYP4B1, DAXX, DDX60,
DHRS12, DPT, EP300, F11R, FAM53B, FFAR2, FGFR2, FGFR3, GNA15, GOLGB1, GYG2, HSP90AA1, LINC00472, PODNL1, POU5F1P4, PRKACA, SLITRK2, SPR, ZNF862
